Set: Pseudomonas aeruginosa_human_bronchial epithelial BEAS-2B cells_GDS2606_microbe:133
Species: Homo sapiens
Database: Enrichr library Microbe Perturbations from GEO
Study: GDS2606
Set type: genes differentially expressed after infection
Resource: http://www.ncbi.nlm.nih.gov/geo/

Up-regulated or higher (317):
HNRNPA2B1, GALNT2, FTL, TGFBI, BIRC2, BTG3, NFKBIA, DNMBP, SLC3A2, PFKP, ISG15, SACS, NUP43, OPTN, ARFGAP3, FOSL1, GABARAPL2, ANXA5, DPYSL2, HSP90AA1, BAZ1A, CEBPB, SLC39A14, ITGAV, CUTA,
RPL27, TM4SF1, NEDD4L, B4GALT5, CD9, HLA-E, FTH1P5, B2M, GINS4, ARGLU1, SLC38A1, IL6, TAP1, CASP3, PKD1P1, MATR3, VCAM1, MT1HL1, TSC22D1, MID1, ANKRD10, TBCA, ADGRG6, TXNRD1, MT1X,
CCL20, RPS16, COL4A2, NNMT, SLC7A5, CREB3L2, ADAM9, RSRP1, RIGI, NOTCH2NLA, AOPEP, CSTF3, BZW1, RPL7A, RPL9, CD55, SLC35E2B, TUBA1A, PLAT, GCLM, RTN4, TNIP1, SAT1, RPL4, GFPT2,
NR3C1, LOC100505584, RPSA, C3, PPIF, FAM111A, EIF1B, FGF2, TFAP2A, SRGN, RPS25, THBS2, CYP1B1, TNFAIP3, SDCBP, IL32, UBA2, ACO1, CHMP5, STC2, CDKN1B, BIRC3, DDX46, RAB13, IRF9,
SLC38A2, RPL10A, MIR21, IGFBP4, DDX5, CHMP1B, NBPF14, YWHAZ, SRSF5, RPL8, TMSB4X, RPS20, SMAD3, LITAF, SLC12A7, TIPARP, TPT1, MAFG, GATA6, DNAJA1, VPS35, ATP1B3, OAZ1, MX1, AHR,
MT1F, NFE2L2, MT1E, HLA-A, SQOR, CXCL8, HPCAL1, KHDC4, IFI16, RPL37, NBPF15, RPS3, LIF, RPL30, ARL6IP1, ALCAM, MT1G, AKAP12, HNRNPA1, PMP22, MTHFD2, PSMD2, SQSTM1, IER3, MYBL1,
EEF1A1, NPM1, CSRP1, SELENOF, TRIM37, DEK, SRP9, COL7A1, ADI1, MED17, TXN, MAT2B, GOLPH3, BASP1, CDC25B, BEX1, NFKB1, TFPI2, PMAIP1, EIF4A2, SRSF11, TFPI, BTG1, FAT1, HNRNPK,
TMEM123, JAK1, IFIT3, EIF4G2, PTP4A1, OAT, EEF1A1P9, RPS6, QKI, CD24, RPLP1, HMGN4, TGIF1, NBPF10, PALM2AKAP2, TJP2, MSN, CCL2, CAPZA1, HLA-C, IFITM3, SHCBP1, CEBPD, VEGFC, HLA-B,
LGALS3, ICAM1, MELK, COL4A1, RPL41, IL1B, CXCL2, SLC7A11, TNFAIP8, TRIM16, CLDN1, ALDH1A3, RAB6C, F2RL1, SDC4, CLIC1, DSP, CDKN1A, BID, KPNA2, RIPK2, MT2A, COTL1, SLC2A6, ARHGAP17,
ALAS1, HMGB2, TMSB10, FTH1, HERPUD1, RPS27A, MAFF, KLF9, UBE2E1, ATF4, RPL28, GNG12, LAP3, MBNL2, PSME2, SPOCK1, IFITM1, IFNGR1, UBC, ITM2B, OLA1, RPL35, PRKAR1A, ATP1B1, IL11,
SOD2, PIEZO1, EIF1, STAT3, SERPINB2, ADAR, SERPINE2, RPS3A, NQO1, NAMPT, MT1H, TMEM14B, RIPK4, IFIT1, RPS8, TNC, TCEA1, DDX21, NCOA4, NARS1, EIF3L, HIGD1A, CBR3, RPL39, IRF1,
TNFRSF10B, RAP1B, FAU, GAS1, HDGF, RAB9A, CD59, SERINC1, RLIM, UQCRH, MYO10, GCH1, UGCG, EFNA1, YWHAQ, CXCL1, NINJ1, ZBTB38, OLR1, CRISPLD2, RPS15, NUCLEOLIN, PLSCR1, GPRC5A, PTX3,
PLAU, MAP1LC3B, HIF1A, DENND5A, CAB39, RNF11, DRAM1, CD44, SRSF4, RPL13AP6, RRM2, GABARAPL3, AKR1B1, KRT17, TNFAIP2, RPS4X, SUZ12

Down-regulated or lower (283):
EIF3G, GNG5, PHB2, NPM3, STUB1, IGFBP3, PPME1, ARPC5, POP5, HSP90B1, GLRX2, SQLE, BCL2L1, G6PD, MEA1, DHCR24, ANXA1, KCTD12, GPI, SLC16A3, MIF, TRAM1, MAPK1IP1L, H2BC12L, PPP1R3C,
IDI1, SCHIP1, ATG101, U2AF1, TUBA1C, FZD2, EZR, CNN3, SNAPC1, IDH1, ADM, FN1, TPM4, UQCRFS1, TKT, TPM1, ZBTB18, ACTB, DNAJC7, ARPC1B, SPCS2P4, RAB11FIP1, TIMP1, FSTL1, SCD,
DEPDC1, DNAJB1, ID1, KIFC1, RPL36A, CDKN3, ANP32A, MSH6, RPS9, BEX3, ENAH, TACSTD2, DUSP1, NDUFA13, ZNF207, C19orf53, SPDL1, UBE2S, TRAM2, NFYB, TAF15, NPPB, PDHB, CMC2, CAV1,
TGFB1I1, MCTS1, NAA15, HSPB1, PEA15, UBE2Q1, CST3, TUFT1, FHL2, LOC100507328, RAI14, SERPINH1, PSMD6, SF3B2, NXN, SNRNP25, WDR1, PACSIN2, BTBD3, LRRC8D, NPR3, RAN, DYNLL1, H4C3, ERH,
PFN2, TRA2B, RBM4, TUBB4B, TUBB3, THBS1, TAX1BP3, CRIP2, EMC8, RRAS2, HMGN2, JPT1, BANF1, S100A6, CCNB2, DCTPP1, JAG1, IGFBP6, TUBB, NME1, DBI, BMP4, TMEM97, MRPL18, ARHGAP29,
CDC42EP3, ARPC1A, PUM3, MDH1, AMIGO2, PFDN5, SLC25A3, TIMM13, TPM2, SNX3, KRT8, CCN1, ARPC5L, TUBB6, EIF3E, USP25, FERMT2, MYL9, GNAS, ACTG1, MCM2, SLC20A1, TPX2, MYC, CUL4B,
MRPS33, HSPA8, RAB5IF, CAPRIN1, TSPAN5, TAGLN2, MRPS16, RGS4, CAP1, RPLP0, FUS, UQCR10, RPS26, TAF10, BOLA2, MAPRE1, HNRNPAB, ZYX, APP, PDLIM2, PSMB5, RAB5C, CNN2, RIN2, DTYMK,
ID3, CIRBP, CITED2, PUF60, TIMM8B, CKS2, MRPL49, PLAC8, TOMM6, TNFRSF12A, RHOC, ALDOA, ENC1, PLK1, SRSF7, CHCHD2, CFL1, NEDD8, SKP2, PDLIM1, TMEM258, TMED9, MSMO1, RND3, BSG,
PRSS23, GADD45B, LOXL1, RPL32, VCL, ATIC, NACA4P, ACTN1, MYH10, EMG1, APEX1, VOPP1, ATP5MG, CCN2, RPL23A, CORO1C, TNFRSF21, CPA4, ANP32B, RPL26L1, INSIG1, ATP1A1, TAGLN, PGAM1, PTTG1,
DLC1, DDAH1, ITGAE, LSM7, STIP1, EMP1, SETP4, IGF2BP2, RPN2, AP2B1, PRMT1, SNRPC, TFRC, AMOTL2, TBC1D2, NCAPD2, LMNB1, SEC13, LASP1, MRPL3, TMBIM6, PTMAP5, PSMC3, PSMA7, SRSF3,
ATP5MC1, NLRP1, KRT18, CDK4, NR2F2, PIMREG, ATP5MF, RIC8A, SDC2, UAP1, YWHAE, HDAC2, SEPTIN9, NME1-NME2, TRMT112, LDOC1, FDFT1, UBE2C, PDAP1, SRSF2, PRPS1, NELFE, MCM6, ANXA6, NUTF2,
CAVIN1, PDGFC, CFAP20, HMGCS1, PLK2, MEST, ATP6V1G1, FAM13B
